Gene list: ULK-101_SW 900
Species: Homo sapiens
Database: Harmonizome dataset Tahoe Therapeutics Tahoe 100M Perturbation Atlas
Description: ULK-101 perturbation in SW 900 cell line (Tahoe Therapeutics)
Set type: drug perturbation
Association: gene-drug perturbation associations by differential expression of gene following drug perturbation
Measurement: gene expression by RNA-seq

Increased expression (100):
- PTGS2 (prostaglandin-endoperoxide synthase 2)
- HSPA5 (heat shock protein family A (Hsp70) member 5)
- HMGA2 (high mobility group AT-hook 2)
- HSP90B1 (heat shock protein 90 beta family member 1)
- SQSTM1 (sequestosome 1)
- EFNA5 (ephrin A5)
- CANX (calnexin)
- SLC5A3 (solute carrier family 5 member 3)
- ABL2 (ABL proto-oncogene 2, non-receptor tyrosine kinase)
- ERRFI1 (ERBB receptor feedback inhibitor 1)
- ZSWIM6 (zinc finger SWIM-type containing 6)
- PLIN2 (perilipin 2)
- CDH11 (cadherin 11)
- MAP4K3 (mitogen-activated protein kinase kinase kinase kinase 3)
- RAI14 (retinoic acid induced 14)
- CRIM1 (cysteine rich transmembrane BMP regulator 1)
- HIPK2 (homeodomain interacting protein kinase 2)
- AKAP12 (A-kinase anchoring protein 12)
- ZCCHC7 (zinc finger CCHC-type containing 7)
- SOD2 (superoxide dismutase 2)
- CXCL8 (C-X-C motif chemokine ligand 8)
- NRG1 (neuregulin 1)
- INTS6 (integrator complex subunit 6)
- HIVEP2 (HIVEP zinc finger 2)
- HERC4 (HECT and RLD domain containing E3 ubiquitin protein ligase 4)
- EGFR (epidermal growth factor receptor)
- FNIP1 (folliculin interacting protein 1)
- PDIA4 (protein disulfide isomerase family A member 4)
- GLIS3 (GLIS family zinc finger 3)
- HDLBP (high density lipoprotein binding protein)
- CTBP2 (C-terminal binding protein 2)
- GFPT1 (glutamine--fructose-6-phosphate transaminase 1)
- RASAL2 (RAS protein activator like 2)
- LIMCH1 (LIM and calponin homology domains 1)
- SHC3 (SHC adaptor protein 3)
- AEBP2 (AE binding protein 2)
- CLIP2 (CAP-Gly domain containing linker protein 2)
- YWHAE (tyrosine 3-monooxygenase/tryptophan 5-monooxygenase activation protein epsilon)
- ATP2B1 (ATPase plasma membrane Ca2+ transporting 1)
- TTC3 (tetratricopeptide repeat domain 3)
- KLHL24 (kelch like family member 24)
- BIRC6 (baculoviral IAP repeat containing 6)
- DENND4C (DENN domain containing 4C)
- CAMK1D (calcium/calmodulin dependent protein kinase ID)
- SLC2A3 (solute carrier family 2 member 3)
- SLC35F3 (solute carrier family 35 member F3)
- MTSS1 (MTSS I-BAR domain containing 1)
- ELL2 (elongation factor for RNA polymerase II 2)
- NFATC2 (nuclear factor of activated T cells 2)
- STK10 (serine/threonine kinase 10)
- ZEB2 (zinc finger E-box binding homeobox 2)
- DENND5B (DENN domain containing 5B)
- SIPA1L1 (signal induced proliferation associated 1 like 1)
- PPP1R15A (protein phosphatase 1 regulatory subunit 15A)
- PLCB1 (phospholipase C beta 1)
- APBB2 (amyloid beta precursor protein binding family B member 2)
- SIRT1 (sirtuin 1)
- UBE2E2 (ubiquitin conjugating enzyme E2 E2)
- RERE (arginine-glutamic acid dipeptide repeats)
- SPDYA (speedy/RINGO cell cycle regulator family member A)
- SEC31A (SEC31 homolog A, COPII component)
- GPC6 (glypican 6)
- MMAB (metabolism of cobalamin associated B)
- LTBP1 (latent transforming growth factor beta binding protein 1)
- PJA2 (praja ring finger ubiquitin ligase 2)
- TFPI (tissue factor pathway inhibitor)
- AHNAK (AHNAK nucleoprotein)
- IGF2BP2 (insulin like growth factor 2 mRNA binding protein 2)
- KDM4C (lysine demethylase 4C)
- AGPAT4 (1-acylglycerol-3-phosphate O-acyltransferase 4)
- ANKRD28 (ankyrin repeat domain 28)
- SPIRE1 (spire type actin nucleation factor 1)
- ARHGAP35 (Rho GTPase activating protein 35)
- GRB10 (growth factor receptor bound protein 10)
- LYST (lysosomal trafficking regulator)
- NR3C1 (nuclear receptor subfamily 3 group C member 1)
- ASAP1 (ArfGAP with SH3 domain, ankyrin repeat and PH domain 1)
- PRKAR1A (protein kinase cAMP-dependent type I regulatory subunit alpha)
- ERO1B (endoplasmic reticulum oxidoreductase 1 beta)
- PIBF1 (progesterone immunomodulatory binding factor 1)
- ARID4B (AT-rich interaction domain 4B)
- TNS3 (tensin 3)
- FBXW11 (F-box and WD repeat domain containing 11)
- LHFPL2 (LHFPL tetraspan subfamily member 2)
- DOCK5 (dedicator of cytokinesis 5)
- ATXN2 (ataxin 2)
- TBC1D8 (TBC1 domain family member 8)
- USP34 (ubiquitin specific peptidase 34)
- PICALM (phosphatidylinositol binding clathrin assembly protein)
- MRPS6 (mitochondrial ribosomal protein S6)
- AHI1 (Abelson helper integration site 1)
- PITPNC1 (phosphatidylinositol transfer protein cytoplasmic 1)
- DCBLD2 (discoidin, CUB and LCCL domain containing 2)
- DYRK3 (dual specificity tyrosine phosphorylation regulated kinase 3)
- ZNF432 (zinc finger protein 432)
- MACF1 (microtubule actin crosslinking factor 1)
- RFX2 (regulatory factor X2)
- VAC14 (VAC14 component of PIKFYVE complex)
- ARIH1 (ariadne RBR E3 ubiquitin protein ligase 1)
- FAT1 (FAT atypical cadherin 1)

Decreased expression (100):
- GAPDH (glyceraldehyde-3-phosphate dehydrogenase)
- MT2A (metallothionein 2A)
- CYP1B1 (cytochrome P450 family 1 subfamily B member 1)
- IFI27 (interferon alpha inducible protein 27)
- TMSB10 (thymosin beta 10)
- S100A6 (S100 calcium binding protein A6)
- PTMA (prothymosin alpha)
- NDRG1 (N-myc downstream regulated 1)
- NAMPT (nicotinamide phosphoribosyltransferase)
- HLA-B (major histocompatibility complex, class I, B)
- CENPF (centromere protein F)
- FTL (ferritin light chain)
- MAP1B (microtubule associated protein 1B)
- B2M (beta-2-microglobulin)
- PRRC2C (proline rich coiled-coil 2C)
- NUCKS1 (nuclear casein kinase and cyclin dependent kinase substrate 1)
- RPS6 (ribosomal protein S6)
- MKI67 (marker of proliferation Ki-67)
- POTEF (POTE ankyrin domain family member F)
- VCL (vinculin)
- TPI1 (triosephosphate isomerase 1)
- TMEM156 (transmembrane protein 156)
- TXNIP (thioredoxin interacting protein)
- VEGFA (vascular endothelial growth factor A)
- TPT1 (tumor protein, translationally-controlled 1)
- LOC102724023 (glutamine amidotransferase class 1 domain containing 3B)
- P4HB (prolyl 4-hydroxylase subunit beta)
- RPS21 (ribosomal protein S21)
- PKM (pyruvate kinase M1/2)
- ZC3HAV1 (zinc finger CCCH-type containing, antiviral 1)
- HIF1A (hypoxia inducible factor 1 subunit alpha)
- RPL9 (ribosomal protein L9)
- RTN4 (reticulon 4)
- HSP90AA1 (heat shock protein 90 alpha family class A member 1)
- RPL35A (ribosomal protein L35a)
- RPL37A (ribosomal protein L37a)
- HMGA1 (high mobility group AT-hook 1)
- LMNA (lamin A/C)
- RPS19 (ribosomal protein S19)
- ASPM (assembly factor for spindle microtubules)
- RBM39 (RNA binding motif protein 39)
- LY6E (lymphocyte antigen 6 family member E)
- TOP2A (DNA topoisomerase II alpha)
- RPS12 (ribosomal protein S12)
- UQCRB (ubiquinol-cytochrome c reductase binding protein)
- ETV1 (ETS variant transcription factor 1)
- IFI6 (interferon alpha inducible protein 6)
- EGR1 (early growth response 1)
- ENO2 (enolase 2)
- VIM (vimentin)
- ZNF292 (zinc finger protein 292)
- ACTG1 (actin gamma 1)
- DUSP5 (dual specificity phosphatase 5)
- RPS29 (ribosomal protein S29)
- STAT1 (signal transducer and activator of transcription 1)
- RPL26 (ribosomal protein L26)
- NRP1 (neuropilin 1)
- MYH9 (myosin heavy chain 9)
- RPL11 (ribosomal protein L11)
- S100A9 (S100 calcium binding protein A9)
- RPL38 (ribosomal protein L38)
- EPS8 (EGFR pathway substrate 8, signaling adaptor)
- RPL12 (ribosomal protein L12)
- RPL19 (ribosomal protein L19)
- EIF1 (eukaryotic translation initiation factor 1)
- RPL28 (ribosomal protein L28)
- MT1X (metallothionein 1X)
- ANKRD11 (ankyrin repeat domain 11)
- ZFP36L1 (ZFP36 like 1 zinc finger CCCH-type)
- CAPN2 (calpain 2)
- KLHL5 (kelch like family member 5)
- RPS3 (ribosomal protein S3)
- HDGF (heparin binding growth factor)
- RPL31 (ribosomal protein L31)
- EIF5B (eukaryotic translation initiation factor 5B)
- RBM25 (RNA binding motif protein 25)
- RPS8 (ribosomal protein S8)
- RPS23 (ribosomal protein S23)
- ANLN (anillin, actin binding protein)
- PLAUR (plasminogen activator, urokinase receptor)
- EIF4A1 (eukaryotic translation initiation factor 4A1)
- PTK2 (protein tyrosine kinase 2)
- MIS18BP1 (MIS18 binding protein 1)
- PFN1 (profilin 1)
- RPL8 (ribosomal protein L8)
- DDX24 (DEAD-box helicase 24)
- MNAT1 (MNAT1 component of CDK activating kinase)
- RPL30 (ribosomal protein L30)
- SEPTIN7 (septin 7)
- IER3 (immediate early response 3)
- ACTN4 (actinin alpha 4)
- RPS27A (ribosomal protein S27a)
- SRRM2 (serine/arginine repetitive matrix 2)
- NAP1L1 (nucleosome assembly protein 1 like 1)
- UGCG (UDP-glucose ceramide glucosyltransferase)
- CCNL1 (cyclin L1)
- YWHAB (tyrosine 3-monooxygenase/tryptophan 5-monooxygenase activation protein beta)
- ITGA2 (integrin subunit alpha 2)
- COX4I1 (cytochrome c oxidase subunit 4I1)
- RNF213 (ring finger protein 213)
